Gene list: FOXA1_OE_GDS4957_10_human_LNCaP prostate cancer cells
Species: Homo sapiens
Database: Harmonizome dataset GEO Signatures of Differentially Expressed Genes for Gene Perturbations
Study: GDS4957
Link: http://www.ncbi.nlm.nih.gov/geo/query/acc.cgi?acc=GDS4957
Set type: gene perturbation
Association: gene-gene associations by differential expression of gene A following perturbation of gene B
Measurement: gene expression by microarray

Increased expression (239):
AADACP1, ABCD3, ABHD13, ABLIM2, ACTR3, ACVR1, ADAMTS1, ADCYAP1R1, ADRA1D, AHCYL2, AKAP1, AKR1A1, AKTIP, ALKBH1, ANKRD12, ANKRD29, ANXA3, APOBEC4, ARF5, ARFGAP2, ARHGEF39, ASMTL, ATL1, ATP6V1B1, B3GALNT2,
BUB1B, CALML6, CCK, CD151, CDC14C, CDC73, CELF6, CERK, CFAP52, CFAP73, CFHR4, CLPB, CNTN2, CREB3, CSNK2B, CYP4F22, EFNB2, EFNB3, EML4, ENPP1, EPN3, EPO, EPS8L2, ERG, FADS1,
FADS2, FAM117A, FAM156A, FAM178B, FAM180A, FAM218A, FAM3A, FAM47A, FGD4, FITM1, FLNA, FSTL1, FUBP3, FZD6, GAB3, GALNT10, GARIN5B, GATA2, GATAD2A, GFY, GPR176, GRAMD1B, GRB14, GRHL2, GTSF1,
GUCY1B1, H4C9, HARS2, HBA2, HCFC1, HDLBP, HEG1, HERC6, HOXC12, HSP90AB1, HSPE1, HTATSF1P2, HTR1B, HTR3B, ID3, IFNA10, IGFBP4, IL1R1, INGX, KIAA1586, KIR2DL1, KLHL1, KPNA4, KRT17, KRTAP10-7,
KRTAP21-2, LATS1, LCE1A, LCE1B, LCE2D, LINC00323, LINC00358, LINC00459, LINC00608, LIPK, LOC101927421, LRIT2, LRRN1, LYSMD1, MAF1, MAGED2, MAP1B, MAP3K14, MAP3K6, MARCHF6, MATN4, MCCC2, MEG9, MEGF9, MIR1286,
MIR1296, MIR139, MIR1468, MIR506, MIR514A2, MIR599, MIR618, MIR889, MMP3, MMS22L, MREG, MSL1, MSRB2, NAALAD2, NLK, NPIPB8, ODAD3, OLFML2B, OR4C12, P2RY8, PATE1, PATE4, PDZD8, PGBD4, PITRM1,
PLAC4, PMPCB, POGZ, POU5F2, PRELID1, PRSS16, PRUNE2, PTGDS, PWWP2A, QPRT, RANBP9, RB1CC1, RBL2, RBM6, REST, RGS21, RHOD, RHOU, RHPN2, RNF175, S100A3, SAMD4B, SAMHD1, SANBR, SARS2,
SATB2-AS1, SBDS, SERPINA3, SHC1, SLC15A3, SLC30A8, SLC35A3, SLC48A1, SLC5A5, SLC7A13, SLIT3, SMIM10, SNAPC3, SNORD113-9, SNORD2, SOX9, SP1, SPOCK2, SPTBN5, SRGAP2, SRSF4, SULT1C2, SUPT16H, SYTL2, TARP,
TBC1D4, TCAF2, TFAP2D, TGFB3, TKTL1, TMEM119, TMEM143, TMEM59, TMT1B, TNFRSF8, TOR1AIP2, TPST1, TRIM16L, TRIM54, TRIP13, TRPM7, TSC22D4, TSPAN14, TXK, TXN, TXNDC5, UCN3, UEVLD, UGT3A1, USP29,
USP9Y, VHRT, VIL1, WAPL, WFIKKN2, ZBTB45, ZDHHC4, ZNF226, ZNF311, ZNF333, ZNF574, ZNF641, ZNF713, ZNF862

Decreased expression (235):
ADRA2B AFTPH AGAP2 AGBL2 AIP AK5 ALAD ALDH8A1 ALPP ANAPC2 AOC4P ARID4A ARL17B ARRDC3-AS1 ASCL2 ATP5PO B3GNT6 BCRP3 BLZF1 BSPRY BTF3P11 CA9 CALR3 CAV2 CCDC92
CCR6 CD109 CD164L2 CD1E CENPC CENPO CFAP144 CGB8 CHRNA5 CIMIP2B CLEC5A CLPSL2 CNP COL1A2 COL25A1 COMMD9 CPSF2 CRIM1 CROT CYRIA DDX51 DEFB104B DEFB123 DENR DIO3
DNAAF3 DNAH9 DUSP19 EIF2AK4 EIF4G3 ELL3 ENHO FAM223B FBXL4 FDFT1 FKBP14 FMO9P FOXO3 GAGE12E GAGE5 GLYATL3 GNG3 GPR139 GTF2A1L H2AC12 H2BC1 H4C3 HAUS2 HID1 HLA-DMA
HPS3 HSD17B7 HTR1F HUNK IFI27 IFI6 IGF1R IL12RB1 IMMP1L IRF2BP2 ISG20L2 ISX ITCH-IT1 ITPK1-AS1 KCNK16 KIF21B KIR2DL4 KRTAP22-2 KRTAP3-1 KRTAP4-3 LBX2-AS1 LCNL1 LGI4 LINC00853 LMOD3
LOC100128288 LOC100130987 LOC100134091 LOC100134868 LOC100190986 LOC100420587 LOC101927505 LOC729603 LRATD1 LRRC37BP1 LRRFIP1 M1AP MAGT1 MBD4 MBLAC1 MBOAT2 MCC MCMDC2 MCRIP1 MIR1207 MIR1281 MIR1911 MIR495 MIR526A2 MIR660
MIR670 MIR92B MIR95 MIRLET7E MRC2 MRPL17 MRPL36 MRRF NACA4P NAV3 NDE1 NELL2 NIT1 NLRP8 NPTXR NRDE2 NTPCR ODF4 OPN3 OR10C1 OR10H1 OR10H4 OR51F1 OR52M1 OR9K2
OTOP1 PCAT4 PCDHB15 PCOTH PDE6G PDGFA PGA5 PHC1 PHF19 PITX1 PLXNA1 POLI POMT1 PPIEL PRF1 PTS QTGAL RAB17 RAB39A RAB40AL RAMP2-AS1 RASA2 RBP1 RGS13 RGS2
RNASE10 RPL23AP7 RUNDC1 S100P SAMD8 SAMD9 SDSL SEC22C SELENOI SERPINB2 SERPINI1 SETD1B SHROOM4 SLC22A14 SLC35B3 SLC35D3 SLC38A1 SLC45A2 SLC52A3 SLC67A2 SLC71A3P SLPI SNAPC1 SNORA60 SNORD15B
SNORD18A SNORD83A SPANXN1 SPICE1 SRRM4 SSNA1 STX19 STX2 SYT1 TBKBP1 TEKT4 TGFB2 TGFBRAP1 TIRAP TLR4 TM9SF1 TMEM156 TNFSF15 TNNT3 TTTY16 TTTY1B UBQLNL UGT1A4 UGT2B10 USP49
VCX WDR5 WNT7B ZBTB46 ZCCHC4 ZNF593 ZNF658B ZNF738 ZNF786 ZNF812P
